# MITF (DataSet_03_165)

Organism: Homo sapiens
Source: KnockTF
Method: differential expression after knockdown or knockout of a transcription factor or cofactor; direction is not given

Most changed genes, in the source's order (500):
IGFBP5 MGP PTGS2 CCL2 LOXL3 THBS1 FST COL15A1 GSTA5 SEMA6A IL6 GBP2 H2AC6 PLSCR4 IL1B MLANA ADAMTS1 HSPB3 DLX5 AURKB HTN1 HOXD1 NNMT TSPAN10 RLN2
MMP1 SLC45A2 CDK2 TNFRSF11B H2AC18 JUN TRIP13 DENND2A CRIP2 SEMA3C NRCAM SCRG1 ITGA1 RND3 DKK1 OCA2 SRGN S100A3 MLPH ADAMTS9 KRTAP21-2 TRIM63 CHCHD6 IL24 HES6
GINS2 BIRC7 KRTAP6-3 DDIT4L H2AC19 NCAPG LAMC1 CKAP2L LOX CCL20 HHEX GAPDHS NGFR MELK GADL1 H2BC12 CDCA5 FAM174B GLIPR1 GLDC PBK ITPKB PTPRZ1 BAAT CDH11
SERPINA3 SCIN CDCA3 DTL ANXA1 CLCF1 S100B RRM2 KRTAP21-1 SLC6A17 ATAD2 UBE2T RGS16 NR4A2 H2BC21 BUB1 SPOCK1 CDT1 KIFC1 FANCI ARHGAP15 CDC42EP5 MAL NDRG1 E2F2
TYMS SNTB1 SERPINB2 HRK TOP2A GPR143 MAD2L1 ULK4 PRKCA IFITM3 CENPF IL11 MOXD1 MATN2 MCM6 CCNB2 KHDRBS3 CST7 CEP55 TUBB4A B4GALT6 ASF1B RAD51AP1 PLK4 IGFBP7
APOD COL8A1 EFNA1 TPX2 ENTHD1 MND1 PRC1 TTK LRGUK MYO10 SOX8 DLGAP5 CENPM RRAS SACK1D SHISA2 CCNA2 HJURP CDC20 PRSS23 BUB1B CDCA8 MCM2 COL5A3 H4C3
CDC25A SIDT2 KIF4A NSG1 PHACTR1 BLM DCT H4C8 TXNIP BIRC3 ANLN CXCL8 SPC24 IFITM2 CENPA MCM10 PALLD ISG15 ANGPTL4 SEMA3B ASPM LRRN3 SLAMF7 HMMR CADM4
H2BC5 CKS2 OIP5 CHAF1B H2BC9 COL13A1 BCL3 POLE2 CDH19 KIF14 LAMA4 BEST1 SGO1 MYO1D RNASEH2A TDRD3 STIL CEMIP GMNN WIPF3 H1-2 TTF2 DNAJA4 LXN FHDC1
SPC25 RFTN2 CDKN1C EFHC1 PTTG3P CENPK CLDN11 GFOD1 RHOJ TRPM1 KIF20B SLC16A10 FANCG NDC80 COL4A1 RTTN NUSAP1 CDKN3 TACC3 MSC LOC730101 CA14 POLQ TK1 PYCARD
H4C14 COL1A2 EDIL3 HLA-DRA EXO1 ANO4 ABTB1 KIF20A FOXD3 FAM81A AURKA DRAM1 MREG SPIN4 JPH1 NPAS1 MX2 VEPH1 NARS2 CCDC126 XYLB ST3GAL5 NCAPG2 ST6GALNAC5 GFRA1
CCNB1 PRIM1 TMEM144 TMEM171 CXCL1 TNFRSF14 GULP1 TMCO1 MCM4 CD59 COL5A2 ITIH6 UBR3 CENPU PTTG1 KIF2C IFI44L MMP8 FN1 ERCC6L LOC285735 KIT RFC4 KLF4 POLA2
CCNF CRADD OSBPL10 ZCCHC14 OR7E156P LMCD1 PDE7B CENPE KNTC1 GPR176 PGBD3 TROAP SPP1 QDPR CPXM2 ABCB4 TTC39C PGM2L1 PMEPA1 EFEMP1 PPARGC1A VGF SERTAD4 NEK2 PI15
NUP93 PLAUR ADAMTS5 TBC1D14 KIF15 S100A4 CENPN SOD2 GDF15 LOC729082 FEN1 CRYAB TGFBI COL16A1 DPYSL2 LGALS3 PIK3AP1 CDCA4 EPHX1 IL32 TIMP3 SLC37A4 CRIM1 YPEL2 CCN3
HNRNPH3 DSCC1 B3GALT2 MCM5 DPYSL3 GTSE1 FZD2 VRK1 NLRP3 KCNS3 KIF11 CHEK1 CKS1B PCSK1 SLC3A2 GPSM2 ZNF689 SLC35F1 STK32A UBD IRAK2 H4C15 FOXM1 SLC7A5 AMOT
STMN3 ANKRD28 MYOF CHAF1A ALDH1B1 DUSP10 ADAM23 JAM3 NUF2 SKA1 TMEM132A FAM20A IFITM1 SETDB2 H2AC21 PYGL NCAPD2 ITGB8 FLRT3 NAV2 ICAM1 APOBEC3B SUV39H1 ATP6V0E2 SPDL1
SPAG5 CCNE2 TIMELESS ARRDC4 CDCA2 CNN3 CEP85 DNAJC9 RRM1 BARD1 CEBPD EEF2K MCM3 LMO2 VGLL4 STK39 PHLDB2 RAB38 TGFBR2 CD74 MIR302C MACROD1 FBXL12 S100A6 CSRP1
PDSS1 RACGAP1 HMGB2 IRF1 FAM111A LMNB2 PKMYT1 PLK2 TNFAIP1 PLSCR1 MNS1 FBXO5 ARHGEF6 TIPIN SORT1 WHRN HSPA2 RBMS2 CLIP3 RRAGD TMTC2 SHC4 TMEM140 MIR221 CYGB
CEACAM1 LRRC39 UBE2C BTG1 H2AC20 ZFP36L1 NTM USP53 PNMA3 CEP78 ITGB2 TMEFF2 TMEM158 PRR11 ZWILCH GAL3ST4 APOLD1 PTX3 ABCA8 SH3D19 API5 TMEM45A YPEL5 TDRD7 NEMP1
DDAH1 RLN1 LIG1 FZD9 TMSB15A CLDN1 PSG4 TNFRSF12A CTSO MAP4K5 C1S ADCY1 ZWINT GGCT PPAT ALCAM HLA-DMA S100A16 WIPI1 MIA PAFAH1B3 SFRP1 TAX1BP3 CXADR HSD17B14
CDH2 CXCL10 ENO2 TTR SLC44A2 FAM110B CHTF18 WDR91 KLF9 HBP1 STON1 HMCN1 RASD1 SLC24A5 SCPEP1 SLC26A2 BIRC5 PSMG1 PM20D2 CTNNAL1 CKAP2 IGFBP3 TEAD2 COL9A3 SNORD36A
